Silenced gene: EML3
Species: Homo sapiens
Database: CM4AI KOLF21J CRISPRi Gene Perturbation Atlas, Harmonizome

Up-regulated genes (224):
MAB21L1, WNT10B, AKT2, MYL10, CATIP, NXT2, ITPKA, KLLN, PALMD, PABPC1, OTP, GASK1B, DNTT, GOLGA8T, TOMM20L, DSG4, MMP13, KCNJ1, SELENOF, CNTN1, MR1, TIMD4, PAM16, OR5P3, ICAM2,
GARIN1B, BNIP1, ABCA10, FOXC1, IL13, IFIT5, RPS27A, SH2D1B, CARNS1, MGST1, NDUFB4, RPL12, PLA2G2C, MUCL1, TXNDC2, BSX, TEX26, ANO3, LPO, ARL3, CNOT3, LSM10, SLC39A10, ZC3H11B, SPAM1,
OR7C1, GATA2, PGAM4, CD300LF, CPA4, AR, BTC, CEBPE, XPNPEP2, NKX6-1, ITIH2, TPPP3, SIRPG, C22orf31, ABCF1, BEX3, TDO2, SHCBP1L, GM2A, SLC46A2, SLC35G5, SPMIP11, CRHBP, CYP2C19, RD3,
HSD11B2, ANKRD46, DRC9, ANKRD22, RPL29, UFSP1, CYSLTR2, SLC7A4, MSLN, WDR83OS, LBX2, PATE1, DYNLL1, PSAP, SUV39H2, LOC124904411, AQP6, SPP2, KCNA7, CCL25, LYVE1, OR11G2, GRAP, NPDC1, EPX,
EPPIN, LMOD2, TMEM176B, KLRK1, OR2B2, CLEC18A, NEXMIF, CFAP65, PAX8, DLK2, IL1A, RHOXF2B, OR52I2, NPM1, SH2D1A, CNR2, AVPR2, OOSP1, LGI1, TMEM275, SDHB, KLF1, TNN, SEC63, OTOP2,
CAMLG, OR2F1, GJB3, DENND5B, ERP44, TLE6, PKP1, POLE2, NPC1L1, TRPC7, DMTN, MIP, POSTN, PPP1R3G, ORM2, ACTR6, TLR6, CYP4F12, KRT86, PCDHGB1, COX8A, CTAGE4, NIBAN3, GRIA2, BMP6,
SOX1, PADI4, DOK7, SRD5A2, SLC28A3, LY6L, FNIP1, PLA2G4E, ATP6V0A4, SLC30A4, PGK1, FRMPD1, PODN, CEP295NL, CEACAM19, C15orf62, CLCA1, MYEOV, MYZAP, CLEC19A, MCM2, LAMP3, C9orf50, DPH7, TP53TG5,
RRAS, NSG2, CLEC6A, SREK1, NPAP1, RNF125, TAS2R13, USH1G, REELD1, FGF10, MISFA, FBXO21, H3-3A, CYP2D6, CSTB, PLAAT2, EDN2, ITGAX, DIRAS2, ATP2C2, TSPAN1, SPDEF, NECTIN4, DUSP29, SLC17A8,
BTD, KIF3A, PCDHB11, LRRC73, XCL2, ZNF98, SUMO2, AMBP, IL10RA, NPY2R, CILP, ZNF468, NUTM2D, CD46, FIMP1, PSMA8, DDHD2, EBF2, ANXA9, NAT10, PLEKHG7, OR3A1, SLC40A1, NDUFC2
